Organism: Homo sapiens
Source: Harmonizome dataset NIBR DRUG-seq U2OS MoA Box Gene Expression Profiles (part 1 of 2)
Set type: drug perturbation
Association: gene-drug perturbation associations by differential expression of gene following drug perturbation
Measurement: gene expression by RNA-seq

Increased expression (1397):
RPLP1, RPLP2, TMSB10, GNAS, RPS2, SERF2, RPL12, SH3BGRL3, PFN1, RPS20, FTH1, COTL1, FKBP1A, RPS12, SELENOW, NME1-NME2, TMA7, RPSA, PPP1R14B, FTL, TIMP1, NBEAL1, RPL9, SLC25A39, YBX1,
RPLP0, EGR4, TUBA1B, S100A10, CTSB, RANBP1, RPL27A, TPT1, RPS21, MTCH1, RPS24, ATP5F1B, PGK1, RPL32, OST4, RHOA, RPS13, UBA52, BRK1, IRAK1, SPARC, RPS11, EIF4G2, NPC2, RHOB,
ITGB5, TXNL4A, ARPC1B, NME2, B2M, TYMS, COX6B1, VIM, RPS27A, OCIAD2, CSDE1, TMEM147, RPS3A, PEA15, TMBIM6, TUBA1A, ATP5F1E, TAGLN, RPL38, LSM4, PSMD2, ELOB, CAPN2, RPL4, SNF8,
CDK2AP1, RPS6, TGM2, MDH2, MZT2B, RPS23, MYL12B, PDIA6, TMED10, RSL24D1, RPL35, UQCRQ, POTEF, ARPC2, DDOST, EEF1B2, TAGLN2, RPL3, RPL19, MZT2A, RPL7, DNPEP, RPL37, PRDX5, RPL31,
RPL22, P4HB, EI24, PRELID1, CYB5R3, SRMS, RPS4X, GSTP1, ANXA5, RPL27, SFTPA2, CALM3, TAF10, HDGF, ANXA2, BEST1, RPL26, MDK, NME4, CD59, OAZ1, PCBP2, KDELR2, YBX3, CD81,
FSTL1, GUK1, LAMTOR1, GPX4, UBL5, RPL8, LY6E, HINT1, S100A6, EEF1A1, RPS19, S100A11, C12orf75, CSNK2B, VTI1B, TMED9, COX6A1, FLII, HLA-B, TEX261, HRNR, COXFA4, TXNDC5, HCFC1R1, RBM3,
SRP14, HSBP1, LARP6, PEBP1, HSP90AA1, CHCHD2, EEF1D, BTN3A3, NENF, RPL23A, NBDY, RPL14, B4GALT2, ECHS1, APRT, PABPC1, ATP5PF, TSPO, SLC25A21, NDUFB2, RACK1, BUD23, LTAP1, BOLA3, MYL9,
VEGFB, UBE2E3, COX5A, AKR1B1, CAPNS1, VOPP1, EIF3C, RPL39, RCN1, AHCY, ATOX1, S100A2, GNB1, RTN4, XAGE1A, RPL15, NUTF2, RPN2, RPS10, HMGA1, COX4I1, NDUFAF8, PPDPF, WDR45B, AXL,
LIMK2, CSRP1, COX7C, ATP6V1G1, RPS15, C19orf33, RPS8, CD99, RPS9, PABPC4, PFDN5, LSM5, PPT1, PYCR1, RPS17, TMEM219, TPM2, CAP1, FKBP1C, SARAF, SPCS1, AP2M1, HLA-C, COX6C, CTTN,
GPX1, RPS28, CNN3, S100A9, TPGS2, TXN2, MPRIP, RNF11, CLTB, RPL10A, TMED3, HEBP2, DBI, DMKN, TOMM7, CDK4, PPIB, RPS29, KCNMA1, PRDX1, CYCS, PIGT, NEDD8, COX8A, RPL18A,
CST3, PSMB4, SLC25A5, FAU, ANAPC16, COL4A2, RPL28, EIF3K, COX7A2L, NAXE, TLE5, CALM1, ATRAID, CD151, APLP2, RNASE1, CNIH1, CD44, CCNI, QSOX1, MRPS15, BEX2, SOD1, TBCB, TAX1BP3,
SSR4, OLA1, CDC42, DUSP2, UQCR10, MCFD2, BCAP31, CD63, GHITM, GTF2A2, RNF7, ERGIC3, DGUOK, CAV1, AHCYL1, CALU, CAVIN1, NTAN1, SELENOH, CKS1B, PPIA, RNASEK, PCLO, RPL13A, C5orf46,
MGAT4B, LDHB, RPL36, PDZD11, MMP9, TAF6, NME1, CYB5A, MTHFD2, TMEM230, ARC, LMAN2, HLA-A, CAMTA1, TPI1, MT2A, UQCRH, LAMC2, GPAA1, OSTC, PSMA7, NDUFS5, RCAN2, GNAI2, SERPINE1,
CLU, FOS, TFE3, MAPK10, RPL29, PDIA3, PCBD1, CANX, CIAO2A, MCRIP1, ARF5, POMGNT1, TXNDC17, MYBL2, MAZ, FN1, BLOC1S1, AGPAT1, MYL12A, NDUFB9, PTTG1IP, ADIPOR1, CTDNEP1, EEF1G, CAPZB,
SERPINA1, MTPN, PLOD1, RPN1, POLR2L, TMEM123, TMEM14B, SHC1, MXRA7, GGH, ETNK2, COL6A1, ITM2B, ITGB1BP1, TMEM54, KCNH8, TMEM134, FURIN, UQCR11, ABHD14B, CFH, WSB2, AOX1, ATP5MG, TRMT112,
RPS18, BIRC5, PHLDA2, ARPC1A, BAG6, VSTM1, FLOT1, RAB1B, SKP1, TMSB4X, TPM4, RPL11, CD9, LRRC37B, COL4A1, MSANTD3, BCL2L2-PABPN1, ATP6V0B, SRSF9, DCTD, BANF1, SVIP, TMED4, TFDP1, TMEM109,
SAE1, THY1, SNX3, STMP1, ARF4, LINC02762, ATRX, CSTB, SPG21, EMC10, SF3B6, XRCC6, TMEM14A, MYDGF, RTRAF, GDI1, MTCH2, AP3S1, TMED2, COMMD1, CAPZA1, ATP5ME, JSRP1, VAT1, PARVA,
PDCD5, PRDX4, PPA1, EIF5AL1, C11orf96, NCS1, PDAP1, SPCS3, RPL5, ERCC1, EIF1, SERPINE2, MPV17, VDAC1, SUMO2, CYTL1, DSTN, COX7A2, NHP2, ITGAE, RPL35A, TMEM98, IER3IP1, PRDX3, GANAB,
RFLNB, LAMP1, DISP3, PDCD2, NELFCD, ATP5MF, NDUFAF3, RPS16, RPL6, C1QL1, TK1, ZDHHC2, FLNA, SURF1, TIMP2, MAP1LC3B, CAMK2N1, NDUFC2, SDHB, HYOU1, SEPTIN2, PGRMC1, DNAJC25-GNG10, THBS1, APH1A,
PAPOLA, COX17, ERO1A, SET, RAD23A, MYL6B, BCL7C, KDELR1, TNNT1, NDUFB8, MAP3K13, NDUFAB1, CERS2, CERS6, POLR2C, SSR1, NT5DC2, MCUR1, ZCRB1, ROMO1, TCP1, MT1H, SRFBP1, PYURF, UBE2F,
ATP5MC1, POLR2E, GLIPR1, RALY, SRPX, LEPROT, NDUFC1, CMTM6, CDH2, HIGD2A, CIB2, PFDN2, EVA1A, GMFB, SNRPF, ZNF185, MAPKAP1, RXYLT1, POLR2J, ITGA3, TMEM14C, MYH9, CDK16, ASPH, MRPL33,
SERINC3, CD164, PCNP, SRP72, HNRNPC, ATP5MC2, GTF3C6, FXYD5, DUS1L, RNF103-CHMP3, BSG, LAMTOR5, IGFBP7, RPS5, PCLAF, CETN2, COMMD6, NDUFS6, TWSG1, CIAO2B, LAPTM4B, TUSC3, TMEM158, EMD, YWHAZ,
PPP1CA, FOXM1, DYNLRB1, FIBP, COPS6, CSAG3, CUTA, RAI1, TOX4, CLPTM1L, EFEMP2, TM7SF3, CTSC, GLTP, STK25, REEP5, NACA, IFITM2, RNF10, HNRNPUL1, ENO1, PHF19, SAMD4B, RPL36A-HNRNPH2, TSR3,
CCT5, TMEM237, RAB5C, GTF3A, SEC61G, IPO4, FBLN1, ACOT7, AKT1, RAB4A, APMAP, OGFRL1, MYO5B, ADAM9, MRPL13, ANXA1, COPS9, DKK3, SEC23A, ARPC4-TTLL3, PSMC4, SEC61B, PEPD, SNAP23, ACTR1B,
CD46, CDH13, SMDT1, EGR1, ENSA, PEX19, TRNP1, MYCBP, VGF, SDC4, KLHL5, ATP5F1C, SMYD2, CMPK1, TSPAN3, MFAP5, HNRNPM, YWHAB, APEH, USF2, POLR2G, ATP1B2, HNRNPA2B1, EIF3L, PDIA4,
PAGE2B, WDR1, PRKAR1A, YWHAQ, GLO1, RPL30, SNRPD2, WASF2, CCNG1, FRMD6, MFSD2B, METRN, NPPB, ERP29, IGFBP6, JTB, GPN1, PON2, APP, PLP2, ITM2C, IDS, ATP6AP1, MIS18A, ELOC,
ATP6V0E1, SNU13, AGBL5, GNG12, ACTG1, ATP1A4, GABARAPL2, C18orf32, CHAMP1, CDC50A, BTG3, GPBAR1, RPS6KA4, CNPY2, ETFA, GNG4, DUT, CPNE2, NDUFA7, RPS27, PLOD3, GABARAP, COPS8, RHOC, SOD2,
CAV2, MTHFD2L, CRTAP, GRK6, NCK2, PXDN, CLIC1, WBP2, FGF1, SELENON, DCXR, FKBP3, HMGN1, BORCS7, DGCR6L, TMEM59, SEC11C, RPA3, VBP1, HSP90B1, TOMM34, POLR2J2, SLIRP, KRT81, HDAC1,
REX1BD, MBOAT7, SELENOM, NUP62CL, MLF2, FAM20B, PLOD2, ICMT, MSN, TADA3, METTL9, TMEM167A, M6PR, AMFR, DHFR, NDUFA3, TWF1, NOP10, EIF3I, FUNDC2, MMP3, RHOBTB3, YWHAE, SLC75A1, CKLF,
DRAP1, PRDX2, FBXW5, SEPTIN11, ITPK1, RFTN1, VMA21, ACTN4, PRELID3B, PRKCA, HPCAL1, SLC25A6, PSMB3, OCIAD1, RAD23B, PHPT1, THOC7, PSME2, SRGN, STOML2, RPL17-C18orf32, TAF1D, TMX2, SEC11A, A2M,
PTMS, TAPBP, SLC2A4RG, SERINC2, CD320, LAPTM4A, NDUFB11, MMP10, SFXN1, NABP2, TFRC, UFC1, SPATS2L, AMZ2, ARL6IP6, JMJD8, QDPR, GM2A, ALPL, ECE1, EFHD2, COLGALT1, MGST3, SH3BGRL, CDH4,
PLD6, MFF, PARP6, GRN, PTDSS1, TMX1, ANKRD44, MZT1, TGOLN2, LGALS3, MYH16, CENPN, HPS1, ANKH, UBE2D4, HIGD1A, SSRP1, NUCKS1, CTBP1, TRAM1, UHMK1, POLR2F, ARMC10, TTYH3, FAM3C,
FAM177A1, SIGMAR1, OLFM1, EIF3H, NEK7, KIFC3, COPRS, RAB13, ANXA10, HDGFL3, POLR2I, SH3KBP1, ATPAF1, SREBF2, ALCAM, FSCN1, ENOSF1, G6PC3, FAM171A1, NSG1, MORN2, SUMF2, RPS6KB2, SLC25A23, CD109,
GNPDA1, CYFIP1, CTNNAL1, MAP2K1, ERGIC1, NSMF, FAM120A, MMP2, LRRC75A, RWDD1, CA9, EIF1AX, NHSL2, FAM43A, BCAT1, RPIA, TALDO1, ATP6AP2, GNPAT, AK1, SEPHS1, COMT, IFITM3, SRP9, SUB1,
TIMM17B, WDR45, PTP4A2, TMPRSS4, DCTN1, KLK6, TPM3, ARPP19, PPP2R1A, SELENOF, PPIC, LYPLA1, ATP6V1E1, MRPL11, ETV4, FBXO17, RNF141, LSM3, NCKAP1, SCARA3, CSF3, EMC1, MSRA, SLC9D1, ANOS1,
IFI6, MYADM, ARL5A, CREG1, TMEM106C, NUDCD2, RPL41, EPB41L2, KISS1, CCDC69, RNASEH2A, MGLL, CD82, TMED5, FYTTD1, PNPO, PARK7, MIA, PSME1, MLEC, UBXN11, UBE2V1, METTL26, RSU1, ZNF358,
CHPT1, SMIM20, SLC39A1, IGFBP4, TMEM245, SETD7, MYCBP2, USB1, CTNNA1, ARLN, ITGB1, OAF, ATP5PD, CNN2, IL32, SMPD4, C5orf15, TRAPPC10, EFEMP1, CNRIP1, MAD2L2, BAD, ATP6V0C, PLGRKT, TM2D1,
GPR137, ATP6V1D, TMEM43, UFD1, GINM1, HMGN2, CAPZA2, MAGT1, ADD3, MAD2L1, ITPR3, MORF4L1, SLC41A3, SSR2, MRPS16, MOSPD3, BTBD1, PLS3, SCG5, TINAGL1, GAPDH, RCN3, HEXA, RAI14, KIAA1191,
EPB41L3, NPTN, ANTXR1, EMP3, CHORDC1, TMEM45A, TMX3, PLAUR, GPC1, NDUFA10, NDUFA6, ARL6IP4, FGFR1OP2, PRKAR2A, COPS7A, ZNF655, NDFIP2, CHI3L1, DGKZ, CCND1, ZBED11, SLC25A3, DMTN, RFK, DCBLD2,
BECN1, LOXL2, BACE2, PTN, UBE2E1, TOMM20, BUD31, HNRNPH1, SEM1, MAP1B, SCARB1, SAA2, TMEM126B, CAPN1, SFXN3, HYPK, WASHC3, EXOC5, WTIP, CNBP, SFRP1, CMTM7, ITCH, EID1, EIF3F,
EMC3, STUB1, NIT2, STYX, COL13A1, DAZAP1, LAMP2, STAT3, SBDS, GGCT, ADAM19, GOLM1, CRIM1, NRG1, AP1S2, LMAN2L, PAEP, ANXA3, CHLSN, UBXN6, GNB2, UXS1, HBS1L, MCCC2, CCT6A,
SLC37A4, SERPING1, IQGAP1, PARP1, TTL, SLC39A6, SRD5A1, HSF1, FKBP10, SCPEP1, HIKESHI, SPOCD1, C1QBP, TSNAX, ASRGL1, CALB2, RALB, SPANXD, ATP6V1F, NUS1, PERP, RAP1A, TOMM5, SNRNP27, CRELD2,
SYCP2, ZNF219, NSD2, CD55, NDUFB6, RASGRP4, LPXN, BBOF1, GUSB, MAPK8, PCSK1N, MCUB, SLC71A2, CMC4, DDHD2, KRT7, CTNNBIP1, ECH1, BCAP29, GNB5, COX7B, IFITM1, PFN2, ANXA11, HEXB,
SNRPC, P4HA2, C6orf15, PCSK7, PRCP, ACTN1, SLC9A7, NDUFC2-KCTD14, NAP1L1, PTPRN, NDUFB4, SDHD, ACD, CCT4, ALG3, ZNF853, ACO2, CNOT7, SELENOT, CLNS1A, MAP3K7CL, TNPO2, BCAM, TRAF7, CALR,
HDDC2, HRAS, AKT2, FIBCD1, EGFL7, MBTPS1, PDLIM5, PI3, GATAD2A, FGFR1, SLC6A4, ERGIC2, BID, UPK3BL1, MIF4GD, MROH1, KLF2, ZNF664, SETD9, SUN3, MRPL24, CHMP5, HBA1, SEMA3C, ORMDL1,
UQCRHL, VAMP7, TBC1D9B, PLBD2, BIN1, ANXA4, CACNA2D1, NMRK1, TIMCC, ARPC5, PTS, NDUFB5, COPZ2, CCZ1B, SPTBN1, HACD2, POLE4, PPP3CB, HAPLN1, FRY, CYB5D2, LARP1, VAMP3, EIF2AK1, SLC39A14,
PAGE5, SUMF1, LTBP3, COL6A2, ZMAT3, ALDH9A1, CTSZ, PCYOX1, CXADR, LMNB2, KLK5, CCNY, NDUFA12, MELTF, OPTN, SHKBP1, STX8, MYO1E, DCLK1, PCGF5, ZDHHC3, HMGN3, PLA2G12A, TSLIG1, ATP5PB,
TMEM59L, CCDC124, RTN3, PIGN, SPANXA1, ADGRG6, SNRNP200, MSRB3, ZSWIM7, SEC61A1, KIF1C, UBE2D2, TAF9B, PTPRF, FAAP20, AK4, PRNP, EIF2D, STT3A, GRK2, LOX, RNF130, ANP32E, INPP5A, VPS4A,
TBCA, PTPRK, MAPK3, SYNJ2, PPP1CB, PACS1, NPDC1, UCHL3, CS, IFT52, MIMS2, BZW1, ITGA6, DPAGT1, CFAP36, RBBP4, URI1, RIDA, NQO1, TSPAN6, MEX3D, TPD52, LRRFIP1, KIDINS220, SDHC,
PRMT1, TSPAN4, KHSRP, NDN, PTK2, PTGFRN, ZFP36, MTA1, EDIL3, RPRD1A, C8orf33, ST13, NUDT15, C1orf122, XPNPEP1, ACLY, RNASEH1, PSMA2, TMEM179B, PROCR, RAB5B, CHRNB1, ANXA7, MFGE8, RC3H2,
DAZAP2, ITGB2, UBL3, IL17B, ATP5MF-PTCD1, SORT1, MAGEB2, SH3GLB2, TACC1, CORO7-PAM16, ATG10, UXT, NEGR1, B4GALT7, RAMP2, IL13RA1, SNX17, B3GALNT2, EMC7, ASTN1, CDHR3, COX20, TMEM258, CYSTM1, KPNA4,
DEK, CCNB1IP1, SMAD2, HSPD1, STAC, HTRA1, ARHGDIA, SNX12, GPC6, MAPK9, CTSV, NEK6, LDOC1, PPP1R14C, LSM1, MTHFD1L, TMED7, GDE1, IAH1, NAA10, CDK6, UBE2S, ST6GALNAC4, KCTD9, CTF1,
MRPL42, CLDN1, GRID1, RPS25, PPT2, COG6, AZIN2, TTC7B, UQCRC1, ATP1B3, DDTL, TSR2, MYL2, CTSD, CIB1, PPP2R5C, CLIC4, RNPEP, TIMELESS, WWC3, PKIB, ILK, CPNE1, DEPDC1B, PM20D1,
ATP2C1, TMCO1, SGPP1, SIKE1, IGSF8, CD68, TCTA, TMEM254, ZDHHC9, FCRLB, CYB561A3, ATP6V1C2, DNAJC10, MARVELD1, PYCR2, PAGE2, NOMO2, SPATA20, MAGEA4, DNAH10, GNG11, CNIH4, IPO9, NEDD4, MRPL51,
ADGRB2, XPNPEP3, OLFML3, GALNT2, AGA, ABHD14A-ACY1, CADM4, CRCP, RYK, SMARCC2, WIZ, FAM81A, ANAPC5, COL6A3, YIPF6, REEP3, NFASC, RPL26L1, LPP, WFDC2, WDR83OS, KRTCAP2, PPP2R5A, JAM3, TMOD3,
STRN4, DPY19L1, CKAP4, CYBRD1, SCOC, FKBP8, NAA50, ZWILCH, SF3B2, PCNX3, KRT6A, CDH24, DPYSL2, SAMD1, GDF9, PLCD3, PCDHB16, TATDN1, RIOK3, DENND4B, COX5B, PXMP2

Decreased expression (2992):
TUBB4B, POP7, UBC, SAC3D1, MRPL14, HSPA8, PSMG3, DNAJB1, HSPA1A, ATG101, PUF60, NNMT, SCO2, NFKBIA, DNAJA1, ID1, PRAME, METRNL, TNFRSF1A, CANT1, THAP11, NUP62, MRPS18B, MRPS2, CKS2,
TMEM115, REXO2, ID3, ZNF593, CEBPB, PRCC, MRPS34, MYEOV, KEAP1, ZNF581, SAFB, IST1, UBE2C, MEPCE, FADD, CDC20, DHRS2, SRSF3, GPRC5A, CYREN, TRIP6, SPPL2A, PDXK, COMMD5, CSNK1D,
RRP36, ZNF574, DDX56, RNPS1, JPT1, LUZP1, CCDC12, MALSU1, CENPF, HJURP, NSUN5, SMG9, NXT1, TAF7, CDCA8, SCAND1, PCBP1, PHLDA3, SDHAF2, SMIM12, MRPL44, BCAR1, ZNFX1, NAT10, HNRNPF,
AURKB, NCBP2AS2, CDT1, MCM3, MRPS23, MAP7D1, COA3, FEN1, MRPS17, TACC3, C14orf119, KCTD14, TMEM177, MED6, EIF4A3, TAF11, CHTOP, ZCCHC3, RTCB, CDCA4, AURKA, SLC38A2, NXF1, TUBB2B, SDF2L1,
TUBB, EXOSC4, DOK1, KRT10, PRKRIP1, CSTF1, GTF3C5, MRPL34, JMJD4, APEX1, MRPL49, SS18L2, ALDH1B1, INTS5, MRPL58, BMP4, UBXN1, TSSC4, NIT1, PRKD2, DDB2, KAT8, LSM10, ELOF1, RNF26,
PSRC1, NDUFS2, DMAP1, IGBP1, TFIP11, PARP2, MRPL36, CCNF, PAF1, SLC19A1, CCNB1, HBP1, E4F1, TELO2, SURF6, PELO, RANGAP1, FASTKD4, SERTAD1, MRPL41, KIF2C, TIMM10B, MCL1, RARA, CCDC137,
MRFAP1, TACO1, TRIB3, SRSF7, ISCA2, AAR2, AP1G1, SRRM5, MFAP1, C19orf81, TTI1, CD2BP2, MAPK1IP1L, SLBP, C11orf68, CSRNP1, EXO5, PMEPA1, MIEF2, CARHSP1, SUV39H1, CYBC1, BYSL, AEN, POLA2,
RGS3, RPUSD2, GPN2, ADNP, TRAPPC3, TIMM22, SNAPC2, MAGEF1, RBBP6, SPATA2, PDLIM4, GGA3, TRIM47, COLEC12, FHL2, GNB1L, FRMD8, MRPL10, PIP4P1, MUL1, HAUS8, ABCF3, SDHAF1, HDGFL2, MID1IP1,
NOP16, RPP25L, PLEKHG3, TNFRSF12A, MRPL57, CALM2, TRIM27, PRPF4, RRP1B, SRP68, SAP130, PUS1, ORAI1, CITED2, GRWD1, PTRH2, HEXIM1, EID2, RPL36AL, PRMT2IP, NR2F6, SRSF5, NCAPH, IRGQ, OSER1,
TBCC, EZHIP, KAT5, KIF22, MAGEA1, TANK, MRM2, SLC52A2, OXLD1, MAGEA3, MRM3, RABIF, SPSB2, FARSA, SNRPA, PHF23, ARF6, TWNK, RBM5, OGFR, FJX1, TIMM23, AP5B1, FOSL2, CCNE1,
DDIT4, MOB2, VPS25, UQCC3, RSL1D1, ASB6, CDC42EP4, GSDMD, CNOT9, TMEM223, JAGN1, WDR46, MRPS11, CASP3, FBXL15, MAPK7, PINX1, ABT1, CHMP7, JMJD6, CLK3, ACTR5, XBP1, VPS33B, UBE2J2,
FAM111A, RXRB, PMM1, EMILIN2, GEMIN4, POLL, RNF34, TERF2, CXXC5, PJA1, MIURF, EDN2, SNRNP70, B9D2, DIDO1, YDJC, ZFP64, ZSCAN29, RBM14-RBM4, TOM1, BRF2, LZTS2, ARHGEF39, HACL2, SKA1,
ASB1, CHD8, XPO1, CDCA5, MRPL12, PPIL2, NTMT1, CDC34, DTYMK, RNASE7, PROSER2, ZBTB5, MYC, SIAH2, TMEM37, APEX2, IER5, SOX9, TRIAP1, GTF3C4, RIOX1, DNTTIP1, TOE1, NFKBIE, NASP,
PRAG1, ARHGEF19, RTN4R, SERTAD3, KIFC1, IP6K1, CCDC32, PMPCA, TOMM70, MRPL55, POLDIP3, MVK, PLCXD1, PLK2, ABCF1, KLHL25, RBM38, CLTA, MRFAP1L1, CENPO, PSMG2, PATZ1, MRPL16, L3MBTL2, RRM2,
TEF, TSC22D1, ZFP36L2, CHMP6, ISG20L2, MRPS18A, UCK2, CBX2, AVPI1, WDR33, HERPUD1, CTU1, CDCA3, ALKBH2, ALKBH4, TLE3, BBC3, MRPL15, PITPNB, DCAF7, EFNA4, DDX24, UBAP2L, IFFO2, SYVN1,
DCTPP1, MARCKSL1, HNRNPD, PGRMC2, SNX21, C12orf43, AMIGO2, ZKSCAN5, DDX17, ADRM1, ARFGAP1, CDPF1, TRIM3, CHERP, TPGS1, FKBPL, DTX2, TRIM56, ABL2, SPOUT1, TENT5B, SMAD6, SLC20A1, BIK, SETD1A,
ZBED1, ARHGEF7, LRRC42, ATRIP, PHF5A, ILKAP, ASPHD2, UBE2I, BOK, EFNA1, PPP1R10, QRICH1, RBM12, SAFB2, ATF7IP, ARL8A, BMS1, TUBB2A, MSRB1, NR1D1, PHAX, ZFPL1, YTHDF1, CTDSP1, SLC25A15,
PSMD3, TRPC4AP, CDK5RAP1, ZNF579, POC1A, RBM10, ATXN7L3B, ATG4B, CENPM, MRPS26, TCEAL8, MKI67, OPA3, STIP1, RBM15B, SESN2, PDRG1, PPIF, SNX11, PSMG4, BFAR, ARL4D, METTL1, C2orf42, SF3B5,
ZNF706, PGF, FZR1, BAK1, ASXL1, MED10, PLEKHG2, PI4K2A, ZNF133, MAGED4B, SALL2, CTDP1, ARID1A, ZNF48, PES1, UBIAD1, FTSJ3, PIGBOS1, MRPL17, SPATA33, CBX4, AKAP8, TRAF4, SIRT7, LOC102724023,
KNOP1, SF3B4, VPS18, USP22, AXIN1, TMEM138, FZD2, USP25, HDAC7, TSKU, CCDC97, GFOD2, SLC25A19, TRAIP, DCP1B, PHLDA1, TMEM186, CDCA2, ESPL1, PCIF1, DAPK3, RAP2B, ZNF3, NOL12, FAM20C,
DSN1, GOLGB1, SRSF6, TBC1D10A, PCNA, EEF1AKMT4, MELK, PQBP1, IER3, ESS2, WBP1L, RRP8, DDIT3, PIAS4, CDC6, TBC1D2, KIF18B, DKC1, RTF1, GPKOW, SLC61A1, TARDBP, CHAF1A, TGIF1, NR2C2AP,
CKAP5, EIF4E2, ZNF281, KCNN4, EIF3B, MRPL20, RRAGA, XPC, EXOC3, MED8, WDR82, ATF4, ARL4C, DDX23, SERPINB6, TRIM26, CCDC102A, TPST1, GTF2IRD1, FIP1L1, RRP12, PANK4, THAP7, SDHA, TSLIG3A,
FOXD1, DUS2, PEX14, PIAS1, PLAGL2, FRMD5, SREBF1, GJD3, NAT9, RBM23, SMAD3, FAM53C, DTNBP1, BIN3, VGLL4, SNW1, TCF15, NFATC3, TPX2, HSD17B4, FAM193B, TP53RK, NSDHL, STARD8, DHX30,
CYB561D2, ZNF7, SYNPO, ENDOV, SLC12A7, ARMC7, ACOT1, EIF1AD, IPO13, DEAF1, MEX3A, ZNF16, DNAJC30, PAFAH1B1, POLR1D, OTULIN, TBP, UBE2O, CSDC2, CDC25C, KPNA2, SIN3A, NUBP2, SART3, AUNIP,
VAPA, ANKRD52, PLK1, MRPL30, SFSWAP, EME1, TM2D2, HMOX1, PIF1, HPS6, PLEKHF1, RBM28, WWP2, PPP1R26, TRIM16, CMTM3, PEX11B, TTF2, SF3A1, RHOG, RGMB, PRPF6, NCOA5, NUP214, RBM4,
WHR1, CCNJL, HMGCS1, PPP1R13L, DAGLB, BOLA1, APOLD1, DCLRE1B, EFNA3, ZMYND19, SNRPB, HYLS1, EIF6, DTL, LIN9, THAP3, PPP4R3A, NAGK, HRCT1, NUDT2, YIPF5, WDR74, DNAJA2, USP36, LMCD1,
AK8, MPLKIP, KIAA0232, MCAT, SPRYD4, LUC7L3, TRIP10, NIF3L1, ZBTB17, TRA2B, EHD1, FAAP24, PARP14, SF3B3, RNF220, PISD, SOX12, GINS2, TIMM44, DERPC, MAST3, LLPH, NAB2, LRRC47, AKIRIN1,
SETX, GEMIN7, HNRNPDL, ARHGAP10, FAM120C, RANBP3, MTMR14, TUBA3C, GTF3C2, DDX54, ORC5, MIER2, TINF2, MAP1S, PIGC, MOGS, PIM3, ATAD5, CDK13, EEFSEC, C1orf216, MRPS9, PCGF1, ZBTB45, SRSF4,
IWS1, ESCO2, DYNC1LI1, BAZ1B, DCUN1D5, PFDN1, FHOD1, LUC7L, LYPLA2, CDC42EP3, PNMA1, KRT75, HNRNPU, CCAR2, RUNX1, LONP1, GTPBP2, OVCA2, STK11IP, C8orf58, USP47, RNASE3, CPSF4, ZC3H12A, POM121,
ZNF335, PPP2CA, CWC25, S100PBP, HIF1AN, TPRG1L, SEPHS2, MAD2L1BP, PRKAB1, SPC25, FAM110A, ANKHD1-EIF4EBP3, ZNF691, TMEM11, FDFT1, SMIM29, SNAPC4, CHMP1B, BORCS5, ANKRD11, SAMM50, TSLIG2, WDR70, COA7, FOSL1,
CEBPG, EEPD1, APPBP2, UBALD2, BLCAP, FASTKD5, GORASP2, DEPP1, MAP3K14, JADE1, TTC23, OGDH, ZNF689, MPV17L2, MAP3K4, MCM6, SLC35A4, C6orf136, KIF11, CARD10, GEMIN6, RAB40C, MED27, SLC67A1, TMEM185B,
SDF2, BTN2A1, MED19, KLF6, URGCP, MGME1, ENKD1, NOP2, DGCR8, NOB1, EIF2S2, YJU2, TRIM32, NINJ1, KRT18, TSPYL5, STX5, KHNYN, HMGCR, TMEM60, IL18, ZFYVE1, TXNL4B, PABPC1L, DPF2,
PHETA2, TMEM127, TUBD1, TRAPPC12, GTPBP4, CD70, TUSC1, PACSIN2, ARHGEF10L, HPS4, SERTAD2, MTMR3, PKNOX1, MRPL43, KBTBD4, RAB11FIP4, PPY, TUBA4A, SCHIP1, TNFRSF10B, PAFAH1B2, EMC6, HSPA14, WDR24, BANP

Gene list: BB-86-BE19_10uM
Dose=10uM, (2s)-1-{[5-(3-Methyl-1h-Indazol-5-Yl)pyridin-3-Yl]oxy}-3-Phenylpropan-2-Amine, Inhibitors of Signal Transduction Pathways;PKB alpha/Akt1 Inhibitors;cAMP-Dependent Protein Kinase (PKA) Inhibitors targeting PRKACA, PRKACB, PRKACG (Novartis, 11314340)
Link: https://pubchem.ncbi.nlm.nih.gov/compound/11314340
